Organism: Homo sapiens
Source: Enrichr library RNAseq Automatic GEO Signatures Human
Set type: genes differentially expressed between conditions of a GEO RNA-seq study

Up-regulated or higher (250):
PNPT1, STAT2, UNC93B1, RICTOR, CX3CL1, TRAFD1, APOL6, XAF1, UNC13A, IRF7, SNX6, DDO, LAMP3, MOB3C, LAMA4, ZCCHC2, AMBRA1, MT2A, USP43, ZBP1, PDP1, RASGRP3, RIGI, IFIT2, OAS2,
XRN1, RSAD2, ETV7, GMPR, PHACTR4, KRT13, PLSCR1, IFIT3, PML, GSDMB, TRIM56, BATF2, SAMD9L, AKAP7, BTN3A1, OTUD4, WDFY1, RDH13, SP140L, TRIM34, TRIM5, PHF11, TRIM38, PRRG1, IFIT1,
SLC15A3, HEG1, TGM2, SH3BP1, GBP4, CRYBG1, ANKFY1, IMPA1, TRIM14, STIMATE, DCP1A, APOBEC3F, JAK2, PSME2, KALRN, MYD88, SMARCA5, TLE4, HERC6, ISG15, STARD5, AMOTL2, IFITM1, SSTR2, PSMB9,
ADCY2, GBP3, MX2, PEDS1-UBE2V1, IRS1, IFI44, LAP3, TMEM62, RP11-468E2.4, TAP1, DTX3L, SP110, CMPK2, TRIM25, IL15RA, KAT2B, PRKD2, RNF213, SHISA5, APOL2, ACP7, STON2, NUB1, SP100, CMTR1,
APOL1, ZC3HAV1, DDX60, AZI2, TRIM21, SAMD9, SLFN5, EPSTI1, DDX60L, RNF24, PCGF5, AC006449.2, RTP4, RBMXL1, TNFSF13B, NPHP3-ACAD11, AC006449.1, UBE2L6, RHBDF2, ARL5B, TREX1, CXCL11, TAPBP, BUB1, ADPRS,
TRIM22, APOBEC3G, AC015688.3, C4orf33, CSF1, UBA7, TRIM69, IFITM3, RP11-274B21.4, ANKLE2, INTS12, IFIT5, KNL1, PLAAT2, TENT5A, THEMIS2, IRF9, FOXN2, CNP, HERC5, BMAL2, TTC39B, CD40, STYK1, RP11-495P10.10,
PODXL, HIRA, METTL4, BTN3A3, CARINH, DAPP1, RBFOX2, NT5C2, UBA6, IFI16, RNF31, NMI, SEC16B, CXCL10, PARP10, PARP14, NAPA, PHTF1, SAMHD1, NCOA7, PIK3AP1, HELZ2, CCL5, BST2, CBX4,
CPEB2, DGKE, LMO2, CACUL1, LIN52, LGALS9, MMAA, ERVK3-1, TAP2, DHX58, OASL, ARAP2, IFIH1, CYP4F35P, TRIM26, OAS3, ZNFX1, MX1, PSMB8, UNC13C, BMPR2, USP18, RBM43, HLA-H, PSMB10,
PARP12, MOV10, BRCA2, AC009950.1, ATXN7, IFI35, RFX5, PARP9, LDHAL6CP, TLR3, TLK2, PATL1, BTC, ADAR, ZBTB43, MYEOV, HSH2D, SOCS1, NT5C3A, ANO7L1, NKX3-1, TOR1B, CD274, OAS1, ETV6,
STAT1, SCLT1, XXBAC-BPG246D15.9, MLKL, ERAP2, DNAJC6, MASTL, IFI44L, APOBEC3C, RP2, PPM1K, OR52K3P, SHFL, EIF2AK2, TMEM106A, PXK, SLC25A28, MIER1, RBBP6, MAK, GBP1, NLRC5, HLA-J, REC8, BARD1

Down-regulated or lower (250):
AARSD1, AC009014.3, ACOT13, ACTA2, ADAT3, ADCY10P1, AFMID, AIMP2, AKR1C2, AKR1C4, AKR7A3, ANO4, ANXA13, APC2, ATG4C, ATP6AP1L, ATPSCKMT, ATRAID, AUH, BCAT2, BCS1L, BEND3, BNIP1, C1orf35, C1orf50,
C21orf58, CA5BP1, CAMK1, CBFA2T3, CCDC106, CCS, CDK5, CDNF, CEP20, CFAP36, CIMAP2, CLN8, CLPP, CMBL, CMC4, CNPY4, COMMD1, COPS3, COQ5, COQ8A, CTSL, CYB5R1, CYP39A1, DALRD3, DBP,
DCXR, DEGS2, DEXI, DGCR6L, DHRS13, DNAI4, DNAJC17, DNAJC4, DNALI1, DPCD, DQX1, DRG1, DUS4L, DUSP15, DYRK1B, EEF1B2, EEF1E1, EFNA4, EIF2B3, ELMO3, ELP4, ENDOG, ENTREP1, ERMARD, EXOSC1,
FAF1, FAM185A, FARSA, FBXL8, FBXO4, FDXR, FIBCD1, FLYWCH2, FOXRED2, GADD45GIP1, GALNT11, GAMT, GCAT, GEMIN6, GEMIN8P4, GGH, GLRX5, GLT8D1, GON7, GPATCH11, GPN2, GPRASP3, GSTZ1, GTF2H2B, GXYLT2,
H3C8, HACL1, HDAC11, HDAC3, HEXIM2, HOXA10, HOXA5, HOXB5, HSD17B10, HSPB3, ICAM3, IFRD2, IFT46, IGFL3, IL23R, IMMP1L, IMP3, IMPDH2, ING5, IPO5P1, JAML, JMJD4, KBTBD3, KCNJ16, KIF22,
KIZ, KLHL35, LAS1L, LDHD, LSM10, MAPDA, MBLAC1, MESP1, METTL18, METTL23, MICOS13, MOCS3, MPV17, MRPL2, MRPL4, MRPL40, MRPL41, MRPL55, MRPS2, MRPS24, MTARC2, MTLN, MTSS2, MYL5, NANS,
NAPSA, NDUFAF8, NEK11, NEK2, NME7, NOL10, NRG4, NRTN, NSUN5P2, NUDT8, P3H1, PAGR1, PARD6A, PDE4C, PES1, PEX11G, PEX7, PGP, PIGBOS1, PIM2, PKDCC, PLRG1, POLD2, POLL, PPOX,
PPP1R3E, PPT2, PRADC1, PRPS1, PRRT3, PRSS1, PTRH1, RAB26, RAB37, RAB40B, RABL2B, REX1BD, RIOX1, RNASEH2A, RP11-1212A22.4, RP11-159D12.5, RP11-298I3.5, RP4-740C4.5, RP9, RPL23AP82, RPS28P7, RRS1, RSAD1, SAC3D1, SAMD1,
SBDSP1, SCX, SDHAF3, SIRT4, SIVA1, SLC22A4, SLC2A5, SLX9, SNORC, SNX21, SOWAHD, SOX12, SRPK3, ST20-MTHFS, TARS3, TBCB, TDP1, TEX264, TIGD5, TIPIN, TM7SF2, TMEM223, TNFRSF10D, TRAPPC6A, TRIB3,
TSPAN4, TXNRD2, TXNRD3, TYW2, UBXN10, UGT2B7, ULK3, UNC93A, URI1, WDR46, WDR5, WDR83, WFS1, WRNIP1, XTBD1, ZDHHC24, ZNF174, ZNF337, ZNF444, ZNF559-ZNF177, ZNF688, ZNF771, ZNHIT2, ZNHIT3, ZNRF1

Gene set: Intestinal Organoids Following Norovirus GSE117911 1
Study: GSE117911
